Gene set: ABT-639
Species: Homo sapiens
Database: Enrichr library LINCS L1000 Chem Pert Consensus Sigs
Set type: genes differentially expressed after treatment with a drug or compound
Resource: https://maayanlab.cloud/sigcom-lincs/#/Download

Up-regulated or higher (247):
ACVR1, ADAM12, ADAMDEC1, ADGRL2, ADI1, ADM, AGTR1, AHR, AIM2, AK4, AKAP7, AKR1B10, AKR7A3, ALCAM, ALDH1A3, AMIGO2, AQP9, ARAP2, AREG, ARID4B, ARMCX2, ATF3, ATP6V1D, AZGP1, BIRC3,
BST2, C1QTNF3, CA12, CADM1, CASP2, CD40, CD59, CDC25B, CDKN2A, CEBPD, CEMIP2, CLU, CNOT4, CNR1, COG7, COL11A1, COL4A5, COL4A6, COPS7A, CRIM1, CRYBG1, CSRP1, CST6, CYB5R2, CYCS,
DAPK1, DAXX, DDX10, DEFB1, DHRS2, DIO2, DMD, DRC9, ECHDC1, EED, EGR3, EIF5A, ESR1, FAM222B, FKBP5, FNBP1L, FSD1, FZD7, GATA3, GBP1, GCH1, GJA1, GNAI1, GOSR2, GPR137B,
GPRC5A, GPX2, GSTZ1, HAPLN1, HBB, HDDC2, HERC5, HIRA, HNRNPL, HP, ID2, ID3, ID4, IFI16, IFI27, IFI44, IFI6, IGF2BP3, IGFBP2, IGLL1, IGSF1, IKBKE, IL20RA, INSL3, IRF9,
IRS1, ISG15, ISG20, ITGA10, ITIH5, ITM2A, JPT1, KIAA0753, KLK11, KLK6, KRT20, KRT23, KYNU, LAMA3, LBP, LCN2, LGALS3BP, LGALS4, LHFPL2, LYPD1, MAOA, MAOB, MAPT, MMD, MMP19,
MMP9, MRPS16, MUC5B, MX1, MX2, MYO5C, MYRF, NAT1, NCKAP1, NEFH, NID2, NKAIN1, NMT1, NPAS2, NPR3, NPY, NRDC, NT5E, NTRK2, NTS, OAS1, OAS2, OASL, PARP12, PCNA,
PCTP, PDLIM1, PHF11, PHLDA1, PHLDA2, PLA2G7, PLAA, PLAT, PLCB1, PLSCR3, PNKP, POLR2G, PPA1, PPP1R10, PRPF3, PRR5L, PSMB8, PSMD4, PTPRZ1, PUDP, RALGDS, RBP1, RETREG3, RGS13, RSRP1,
RUFY3, S100B, SAP30, SCUBE2, SELL, SERPINA1, SERPINA3, SERPINA5, SERPINB9, SFRP1, SGCB, SH3BGRL, SHC1, SLC1A1, SLC25A46, SLC26A2, SLC30A1, SMARCC1, SMYD2, SNX10, SNX7, SOX9, SPARCL1, SPINK1, SPINK2,
SQOR, SRGN, SSBP2, STK10, STK39, STXBP3, SULT1C2, TAGLN, TBC1D8, TBC1D9, TBX3, TCTA, TFF3, THBS1, THSD7A, TIAM1, TIMP1, TLE1, TLE4, TLK2, TM4SF1, TM4SF4, TMEM100, TMT1A, TMX4,
TOX3, TPD52, TPM2, TRIM2, TRIM22, TSPAN13, TSPAN14, TSPAN5, TUBA1A, TUT7, TXNDC9, USP6NL, UST, VEGFD, VNN1, WLS, WT1, XBP1, ZBTB18, ZNF185, ZNF274, ZNF589

Down-regulated or lower (246):
TARBP1, FYB1, MCTP1, FXYD1, HMGN3, SREBF1, CLGN, PRTN3, EPS8, PLAC8, DAB2, USP7, ELANE, TYMS, TAL1, THBS4, AGT, ITGAM, CTSK, ARHGEF10, SFN, AHNAK2, MID1IP1, ADGRE5, P4HTM,
ADGRG6, COTL1, CORO1C, CES2, ANGPTL2, TRIP6, REG1A, CEACAM8, FSTL1, SEMA4C, RREB1, RNF187, NUSAP1, FADS1, SLC27A3, IMPA2, PNMA1, TIMM22, CSTA, CYC1, PRSS8, UNC13B, SHB, CEACAM5, SNCA,
FAM13A, GNAS, CDH3, PTX3, PRPF4, INAVA, PIEZO1, AQP3, MAP1LC3B, SVIL, GREM1, RAP2B, SLC44A4, CLNS1A, ST18, MBTPS1, PTP4A3, COQ8A, CLEC11A, FBN2, CTSG, MYH10, PDIA6, CCR2, C1R,
NKX2-1, DERA, CITED2, SYNE1, RRAGD, PAM, SQLE, EMP3, FAM117A, SERPINB2, GCHFR, EAPP, SGK1, GUCY1A1, ALOX5AP, PRUNE2, SLC7A5, BAD, DSP, POU2AF1, S100P, RBPJ, RHOB, TYRP1, SCD,
NCK2, TARP, MB, BCL7B, RAB31, NKG7, TNS1, MXRA5, DACH1, SLC2A3, CEACAM6, CCDC86, AXL, SPEN, CCN3, MITF, CD9, HGF, ZFPM2, CHAC1, FABP4, PTGIS, NVL, CAST, HOPX,
ARL6IP5, TRAM1, KIT, GALNT2, HLA-DQA1, PPL, GRWD1, CIT, COG2, ARHGEF6, EPHA3, HSPA8, TGFB1, CRISP3, HSPG2, TNNC1, RRS1, CD302, RGS16, ASS1, LY6E, CEP70, KRT7, MYLIP, AURKB,
CD99, TBL1X, CTTN, REEP1, MXRA7, MRPS2, BPI, BGN, ASPN, G0S2, GUK1, RFC2, KRT13, STK26, AP1S2, ACKR3, NT5DC2, PNMA2, CXCL12, PAEP, ST6GALNAC2, ENO2, PPIF, USP48, RFC5,
TOB1, PRDX6, CKB, SUGCT, RHOF, PLN, GPX3, FCHSD2, LTF, USP14, PCK2, ACTA1, ITM2C, MS4A3, PIK3CD, DUSP22, CSF1R, POLR2L, DLD, CPVL, CALU, CKAP4, STXBP1, ALDH3B1, SLC2A5,
MFAP5, FOLR1, RAD23A, GDPD5, PELI2, HAUS4, SLC39A4, FOXG1, NUP133, CDC25A, RIPK4, MNDA, FNBP1, C2CD2, TNIK, TMEM45A, OSBPL1A, CD14, ATAD2, BSG, CSK, RUNX3, S100A10, CLDN4, PERP,
BCHE, TNC, CHD1L, LAMP2, STK38L, NKX3-1, GNG11, TSPAN4, EDEM1, SERPINF1, PLTP, PPP4R1, KRR1, FKBP11, CD83, CADPS2, HERPUD1, TM7SF2, JMJD6, KDM3A, SLCO4A1
